Organism: Homo sapiens
Source: BioGRID ORCS
Library: Avana (CRISPRn, knockout, Cas9)
Format: Pool, positive selection
Genes scored: 1056
Analysis: STARS
Hit criterion: Score.2 (p-Value) < 0.001
Study: Pacheco AR (2018), PMID 29921669

Hits (20):
- A4GALT (alpha 1,4-galactosyltransferase (P1PK blood group)): STARS Score 16.7
- LAPTM4A (lysosomal protein transmembrane 4 alpha): STARS Score 15.9
- UGCG (UDP-glucose ceramide glucosyltransferase): STARS Score 13.9
- TM9SF2 (transmembrane 9 superfamily member 2): STARS Score 13.2
- DUSP6 (dual specificity phosphatase 6): STARS Score 10.8
- SPTLC2 (serine palmitoyltransferase long chain base subunit 2): STARS Score 9.45
- B4GALT5 (beta-1,4-galactosyltransferase 5): STARS Score 9.1
- SPTSSA (serine palmitoyltransferase small subunit A): STARS Score 7.94
- TFAP4 (transcription factor AP-4): STARS Score 6.99
- KLF5 (KLF transcription factor 5): STARS Score 6.12
- KDSR (3-ketodihydrosphingosine reductase): STARS Score 5.99
- TMEM165 (transmembrane protein 165): STARS Score 5.72
- NEK9 (NIMA related kinase 9): STARS Score 5.44
- ADNP (activity dependent neuroprotector homeobox): STARS Score 5.43
- MLLT3 (MLLT3 super elongation complex subunit): STARS Score 5.27
- HFE (homeostatic iron regulator): STARS Score 5.16
- TADA1 (transcriptional adaptor 1): STARS Score 5
- ZNF217 (zinc finger protein 217): STARS Score 4.99
- SPPL3 (signal peptide peptidase like 3): STARS Score 4.93
- ARF1 (ARF GTPase 1): STARS Score 4.73

Screen: Resistance to bacteria in HT-29, Escherichia coli (str. EDL933) 100.0 MOI
KO of hit genes causes increased resistance to Enterohemorrhagic Escherichia coli  with an espZ mutation which heightens T3SS activity and increases host cell death associated with infection
Cells: HT-29 (Colonic Adenocarcinoma Cell Line)
Setup: Bacteria Exposure, 5 Days, Escherichia coli (str. EDL933) 100.0 MOI
Phenotype: cell proliferation
